Organism: Homo sapiens
Source: DSigDB
Evidence: expression signature from Connectivity Map microarrays

Down in PC3 cells (3):
LINC00273, DSC2, WNK1

Compound: pentetic acid
